# CPC006 SKM1 6H-cyt997-1.0

Organism: Homo sapiens
Source: Enrichr library LINCS L1000 Chem Pert
Set type: genes differentially expressed after treatment with a drug or compound
Resource: https://clue.io/

Up-regulated or higher (138):
AAK1, AASS, ABCC5, ABI2, ABR, ACAA2, ADA, ADAM28, ADCYAP1, ADH5, AGO2, AGRN, AK2, AKR1C3, ALDH1L1, ALPG, AMIGO2, ANKRA2, APOE, APOOL, ARID5B, ATF1, ATF4, ATXN10, BIN3-IT1,
C2orf68, CACNG5, CAPRIN1, CCND2, CCR9, CDC20, CDC25C, CDH3, CDHR1, CEP68, CEP97, CFH, CHMP1B, CLCN4, CLDN7, CLIP1, CLU, COIL, COMMD8, COPZ2, COX7A2, CTBP2, CTBS, CUL9, CYP3A43,
DCTD, DDX27, DKFZP434A062, DNTTIP2, DPM2, DTL, EFR3B, EIF4B, ENSA, ERBB3, ERLIN1, FAM149B1, FBXO9, FOXC2, FOXD2, FTSJ1, GLUL, GNAT1, GPX1, H2BC8, HDGFL3, HEY1, HLA-DRB6, HMX1, HNRNPH3,
HOMER2, HTR5A, ID4, IDUA, IGHA1, ITGA2B, ITM2B, ITPR1, JPT2, KAT8, KCNMA1, KIAA0319, KIF18B, MAP2K2, MEIS3P1, MIA2, MYL9, NBR1, NCR3, NOS3, NPHS2, NRG1, NRP2, NTRK2, NUDT9,
OR2B2, PAN2, PDS5A, PHKA1, PKP3, PLEKHH3, PMAIP1, PRPF18, PSMD9, PTK2B, RARB, RBM6, REEP5, RNH1, RRAGA, RSU1, SMC1A, SPDL1, STX1A, SYDE1, SYK, SYNE2, TACC2, TAF1A, TBC1D1,
TEK, TGM4, TNK2, TP53, UBE2C, ULK2, USP22, WDR7, XK, ZC3H7B, ZNF329, ZWINT, ZXDB

Down-regulated or lower (66):
- ADGRB3 (adhesion G protein-coupled receptor B3)
- ICAM3 (intercellular adhesion molecule 3)
- PSMB10 (proteasome 20S subunit beta 10)
- PLSCR2 (phospholipid scramblase 2)
- ARF1 (ARF GTPase 1)
- EFCAB14 (EF-hand calcium binding domain 14)
- NIPSNAP2 (nipsnap homolog 2)
- SMNDC1 (survival motor neuron domain containing 1)
- ARPC2 (actin related protein 2/3 complex subunit 2)
- ABCD1 (ATP binding cassette subfamily D member 1)
- ACADL (acyl-CoA dehydrogenase long chain)
- CDH2 (cadherin 2)
- VAMP3 (vesicle associated membrane protein 3)
- CTNNA1 (catenin alpha 1)
- CNTNAP1 (contactin associated protein 1)
- PSMG1 (proteasome assembly chaperone 1)
- NOLC1 (nucleolar and coiled-body phosphoprotein 1)
- DICER1 (dicer 1, ribonuclease III)
- C11orf71 (chromosome 11 open reading frame 71)
- HGFAC (HGF activator)
- FLNB (filamin B)
- CYB5B (cytochrome b5 type B)
- ADAMTS7 (ADAM metallopeptidase with thrombospondin type 1 motif 7)
- INF2 (inverted formin 2)
- GCNT3 (glucosaminyl (N-acetyl) transferase 3, mucin type)
- CCNF (cyclin F)
- CD7 (CD7 molecule)
- EXTL3 (exostosin like glycosyltransferase 3)
- RALB (RAS like proto-oncogene B)
- ABLIM1 (actin binding LIM protein 1)
- LPGAT1 (lysophosphatidylglycerol acyltransferase 1)
- MELK (maternal embryonic leucine zipper kinase)
- FLI1 (Fli-1 proto-oncogene, ETS transcription factor)
- NIBAN1 (niban apoptosis regulator 1)
- MRPL19 (mitochondrial ribosomal protein L19)
- SLC29A1 (solute carrier family 29 member 1 (Augustine blood group))
- HSPA1A (heat shock protein family A (Hsp70) member 1A)
- FBXO9 (F-box protein 9)
- HADHB (hydroxyacyl-CoA dehydrogenase trifunctional multienzyme complex subunit beta)
- ARID4B (AT-rich interaction domain 4B)
- FMO3 (flavin containing dimethylaniline monoxygenase 3)
- GART (phosphoribosylglycinamide formyltransferase, phosphoribosylglycinamide synthetase, phosphoribosylaminoimidazole synthetase)
- TMEM242 (transmembrane protein 242)
- CCPG1 (cell cycle progression 1)
- EIF4A1 (eukaryotic translation initiation factor 4A1)
- DPP6 (dipeptidyl peptidase like 6)
- CAPRIN2 (caprin family member 2)
- GOSR1 (golgi SNAP receptor complex member 1)
- CHAD (chondroadherin)
- ARNT (aryl hydrocarbon receptor nuclear translocator)
- ABHD2 (abhydrolase domain containing 2, acylglycerol lipase)
- EDA (ectodysplasin A)
- KCNJ12 (potassium inwardly rectifying channel subfamily J member 12)
- ATXN7L1 (ataxin 7 like 1)
- ADCY2 (adenylate cyclase 2)
- ASMT (acetylserotonin O-methyltransferase)
- COBLL1 (cordon-bleu WH2 repeat protein like 1)
- RXYLT1 (ribitol xylosyltransferase 1)
- OPLAH (5-oxoprolinase, ATP-hydrolysing)
- PRCP (prolylcarboxypeptidase)
- URI1 (URI1 prefoldin like chaperone)
- MROH9 (maestro heat like repeat family member 9)
- UBE3C (ubiquitin protein ligase E3C)
- CDH19 (cadherin 19)
- ASPN (asporin)
- GABRE (gamma-aminobutyric acid type A receptor subunit epsilon)
